CPC006 HA1E 24H-r406-10.0
Homo sapiens, Enrichr library LINCS L1000 Chem Pert

Set type: genes differentially expressed after treatment with a drug or compound
Resource: https://clue.io/

Up-regulated or higher (86):
- ABI2 (abl interactor 2)
- ACTL7A (actin like 7A)
- APMAP (adipocyte plasma membrane associated protein)
- AURKA (aurora kinase A)
- C2CD2L (C2CD2 like)
- CDC14B (cell division cycle 14B)
- CDC25C (cell division cycle 25C)
- CMAS (cytidine monophosphate N-acetylneuraminic acid synthetase)
- CNPPD1 (cyclin Pas1/PHO80 domain containing 1)
- COCH (cochlin)
- COPS7B (COP9 signalosome subunit 7B)
- COPS8 (COP9 signalosome subunit 8)
- COX7A2 (cytochrome c oxidase subunit 7A2)
- COX7B (cytochrome c oxidase subunit 7B)
- CPD (carboxypeptidase D)
- CRYGB (crystallin gamma B)
- CRYGC (crystallin gamma C)
- CYP2E1 (cytochrome P450 family 2 subfamily E member 1)
- CYTH1 (cytohesin 1)
- DNAH6 (dynein axonemal heavy chain 6)
- DNMT1 (DNA methyltransferase 1)
- DST (dystonin)
- ENPP1 (ectonucleotide pyrophosphatase/phosphodiesterase 1)
- FZD9 (frizzled class receptor 9)
- GTF2H2B (general transcription factor IIH subunit 2B (pseudogene))
- HLA-DRA (major histocompatibility complex, class II, DR alpha)
- HSPG2 (heparan sulfate proteoglycan 2)
- HSPH1 (heat shock protein family H (Hsp110) member 1)
- HUNK (hormonally up-regulated Neu-associated kinase)
- HUS1 (HUS1 checkpoint clamp component)
- IDH2 (isocitrate dehydrogenase (NADP(+)) 2)
- IDUA (alpha-L-iduronidase)
- IGHMBP2 (immunoglobulin mu DNA binding protein 2)
- IL12A (interleukin 12A)
- IL16 (interleukin 16)
- IL17RC (interleukin 17 receptor C)
- INTS9 (integrator complex subunit 9)
- IPO7 (importin 7)
- ITGA2B (integrin subunit alpha 2b)
- ITPK1 (inositol-tetrakisphosphate 1-kinase)
- ITPR2 (inositol 1,4,5-trisphosphate receptor type 2)
- ITSN1 (intersectin 1)
- KAZALD1 (Kazal type serine peptidase inhibitor domain 1)
- KCNH6 (potassium voltage-gated channel subfamily H member 6)
- KDM4A (lysine demethylase 4A)
- KRT31 (keratin 31)
- LOXL1 (lysyl oxidase like 1)
- MARS1 (methionyl-tRNA synthetase 1)
- MEAK7 (MTOR associated protein MEAK7)
- MLNR (motilin receptor)
- MPP3 (MAGUK p55 scaffold protein 3)
- MPZL1 (myelin protein zero like 1)
- MTHFR (methylenetetrahydrofolate reductase)
- NOX1 (NADPH oxidase 1)
- NPAS1 (neuronal PAS domain protein 1)
- NPHP4 (nephrocystin 4)
- NR3C1 (nuclear receptor subfamily 3 group C member 1)
- NR4A2 (nuclear receptor subfamily 4 group A member 2)
- NR4A3 (nuclear receptor subfamily 4 group A member 3)
- NUSAP1 (nucleolar and spindle associated protein 1)
- PCNA (proliferating cell nuclear antigen)
- PLPBP (pyridoxal phosphate binding protein)
- PPFIBP2 (PPFIB scaffold protein 2)
- PPIA (peptidylprolyl isomerase A)
- PRAMEF11 (PRAME family member 11)
- PRMT8 (protein arginine methyltransferase 8)
- PRPF4 (pre-mRNA splicing tri-snRNP complex factor PRPF4)
- PRR14 (proline rich 14)
- PSMG1 (proteasome assembly chaperone 1)
- PTGS2 (prostaglandin-endoperoxide synthase 2)
- PTMA (prothymosin alpha)
- RFC5 (replication factor C subunit 5)
- RPAIN (RPA interacting protein)
- RPAP1 (RNA polymerase II associated protein 1)
- SYNRG (synergin gamma)
- SYTL2 (synaptotagmin like 2)
- TADA3 (transcriptional adaptor 3)
- TAPBPL (TAP binding protein like)
- TBC1D1 (TBC1 domain family member 1)
- TCF12 (transcription factor 12)
- TGM2 (transglutaminase 2)
- TXNRD1 (thioredoxin reductase 1)
- WFDC8 (WAP four-disulfide core domain 8)
- ZBTB24 (zinc finger and BTB domain containing 24)
- ZCCHC24 (zinc finger CCHC-type containing 24)
- ZSCAN32 (zinc finger and SCAN domain containing 32)

Down-regulated or lower (129):
- ABCB6 (ATP binding cassette subfamily B member 6 (LAN blood group))
- ADCY2 (adenylate cyclase 2)
- ADCY3 (adenylate cyclase 3)
- ADSS2 (adenylosuccinate synthase 2)
- AJAP1 (adherens junctions associated protein 1)
- ALPK3 (alpha kinase 3)
- ANXA11 (annexin A11)
- AP3D1 (adaptor related protein complex 3 subunit delta 1)
- APBB2 (amyloid beta precursor protein binding family B member 2)
- APC2 (APC regulator of Wnt signaling pathway 2)
- APOC2 (apolipoprotein C2)
- AQP7 (aquaporin 7)
- ARF1 (ARF GTPase 1)
- ARHGAP15 (Rho GTPase activating protein 15)
- ARID1A (AT-rich interaction domain 1A)
- ARL4C (ARF like GTPase 4C)
- ARRB2 (arrestin beta 2)
- ASAP3 (ArfGAP with SH3 domain, ankyrin repeat and PH domain 3)
- ATPAF2 (ATP synthase mitochondrial F1 complex assembly factor 2)
- BABAM2 (BRISC and BRCA1 A complex member 2)
- BIRC7 (baculoviral IAP repeat containing 7)
- BMP10 (bone morphogenetic protein 10)
- BRD4 (bromodomain containing 4)
- BTG3 (BTG anti-proliferation factor 3)
- BZW1 (basic leucine zipper and W2 domains 1)
- C1orf35 (chromosome 1 open reading frame 35)
- C9 (complement C9)
- CACFD1 (calcium channel flower domain containing 1)
- CARMIL1 (capping protein regulator and myosin 1 linker 1)
- CASP2 (caspase 2)
- CCL5 (C-C motif chemokine ligand 5)
- CD6 (CD6 molecule)
- CDC40 (cell division cycle 40)
- CEP131 (centrosomal protein 131)
- CEP83 (centrosomal protein 83)
- CHD7 (chromodomain helicase DNA binding protein 7)
- CHD9 (chromodomain helicase DNA binding protein 9)
- CHEK1 (checkpoint kinase 1)
- CHI3L2 (chitinase 3 like 2)
- CHMP6 (charged multivesicular body protein 6)
- CHN2 (chimerin 2)
- CIB2 (calcium and integrin binding family member 2)
- CLDN15 (claudin 15)
- COL6A1 (collagen type VI alpha 1 chain)
- COL8A1 (collagen type VIII alpha 1 chain)
- CPN2 (carboxypeptidase N subunit 2)
- CPS1 (carbamoyl-phosphate synthase 1)
- CPS1-IT1 (CPS1 intronic transcript 1)
- CROCC (ciliary rootlet coiled-coil, rootletin)
- CTNND1 (catenin delta 1)
- CXCR1 (C-X-C motif chemokine receptor 1)
- CYP2A6 (cytochrome P450 family 2 subfamily A member 6)
- DEPDC5 (DEP domain containing 5, GATOR1 subcomplex subunit)
- DHDDS (dehydrodolichyl diphosphate synthase subunit)
- DHRS2 (dehydrogenase/reductase 2)
- DIAPH2-AS1 (DIAPH2 antisense RNA 1)
- DLGAP1 (DLG associated protein 1)
- DOCK5 (dedicator of cytokinesis 5)
- DOCK6 (dedicator of cytokinesis 6)
- DRAM1 (DNA damage regulated autophagy modulator 1)
- DTX3 (deltex E3 ubiquitin ligase 3)
- DUS2 (dihydrouridine synthase 2)
- DYNLT1 (dynein light chain Tctex-type 1)
- E2F2 (E2F transcription factor 2)
- EHMT1 (euchromatic histone lysine methyltransferase 1)
- EIF3M (eukaryotic translation initiation factor 3 subunit M)
- EPOR (erythropoietin receptor)
- EXOC2 (exocyst complex component 2)
- EXT2 (exostosin glycosyltransferase 2)
- FAM149B1 (family with sequence similarity 149 member B1)
- FBXL5 (F-box and leucine rich repeat protein 5)
- FLNB (filamin B)
- FOXO1 (forkhead box O1)
- FPGT (fucose-1-phosphate guanylyltransferase)
- FUS (FUS DNA/RNA binding protein)
- FXYD5 (FXYD domain containing ion transport regulator 5)
- GADD45B (growth arrest and DNA damage inducible beta)
- GATA3 (GATA binding protein 3)
- GCNT3 (glucosaminyl (N-acetyl) transferase 3, mucin type)
- GGA1 (golgi associated, gamma adaptin ear containing, ARF binding protein 1)
- GRN (granulin precursor)
- GYS1 (glycogen synthase 1)
- H3C11 (H3 clustered histone 11)
- HCG4 (HLA complex group 4)
- HFE (homeostatic iron regulator)
- HLA-DMA (major histocompatibility complex, class II, DM alpha)
- HLA-DRA (major histocompatibility complex, class II, DR alpha)
- HMGCS1 (3-hydroxy-3-methylglutaryl-CoA synthase 1)
- JPT2 (Jupiter microtubule associated homolog 2)
- KXD1 (KxDL motif containing 1)
- LDAH (lipid droplet associated hydrolase)
- LINC01565 (long independently transcribed non-coding RNA 1565)
- LPGAT1 (lysophosphatidylglycerol acyltransferase 1)
- MPIG6B (megakaryocyte and platelet inhibitory receptor G6b)
- MSH6 (mutS homolog 6)
- NKAPD1 (NKAP domain containing 1)
- NOP14-AS1 (NOP14 antisense RNA 1)
- POLR1HASP (POLR1H antisense, pseudogene)
- PRB1 (proline rich protein BstNI subfamily 1)
- PRKACA (protein kinase cAMP-activated catalytic subunit alpha)
- PTGES (prostaglandin E synthase)
- PTPN1 (protein tyrosine phosphatase non-receptor type 1)
- PUM2 (pumilio RNA binding family member 2)
- PVRIG (PVR related immunoglobulin domain containing)
- QTMAN (queuosine-tRNA mannosyltransferase)
- RALGDS (ral guanine nucleotide dissociation stimulator)
- REX1BD (required for excision 1-B domain containing)
- RFC2 (replication factor C subunit 2)
- SH3BP5 (SH3 domain binding protein 5)
- SLC14A2 (solute carrier family 14 member 2)
- SLC19A4P (solute carrier family 19 member 4, pseudogene)
- SLC2A6 (solute carrier family 2 member 6)
- SLC5A6 (solute carrier family 5 member 6)
- SSBP2 (single stranded DNA binding protein 2)
- STIMATE (STIM activating enhancer)
- THAP11 (THAP domain containing 11)
- TMEM242 (transmembrane protein 242)
- TRIB1 (tribbles pseudokinase 1)
- UBE3B (ubiquitin protein ligase E3B)
- UBE3C (ubiquitin protein ligase E3C)
- URI1 (URI1 prefoldin like chaperone)
- YJU2 (YJU2 splicing factor homolog)
- ZDHHC6 (zDHHC palmitoyltransferase 6)
- ZNF839 (zinc finger protein 839)
- ZPBP (zona pellucida binding protein)
- ZSCAN12 (zinc finger and SCAN domain containing 12)
- ZSCAN18 (zinc finger and SCAN domain containing 18)
- ZSCAN2 (zinc finger and SCAN domain containing 2)
- ZYX (zyxin)
